B4GALNT1
Homo sapiens, Harmonizome dataset LINCS L1000 CMAP CRISPR Knockout Consensus Signatures

beta-1,4-N-acetyl-galactosaminyl transferase 1. GM2 and GD2 gangliosides are sialic acid-containing glycosphingolipids. GalNAc-T is the enzyme involved in the biosynthesis of G(M2) and G(D2) glycosphingolipids. GalNAc-T catalyzes the transfer of GalNAc into G(M3) and G(D3) by a beta-1,4 linkage, resulting in the synthesis of G(M2) and G(D2), respectively. Three transcript variants encoding different isoforms have been found for this gene. [provided by RefSeq, Feb 2013] (NCBI Entrez Gene Database, 2583)

Link: https://ncbi.nlm.nih.gov/gene/2583
Set type: gene perturbation
Association: gene-gene associations by differential expression of gene A following perturbation of gene B
Measurement: gene expression by L1000 assay

Increased expression (250):
HS2ST1 CHAC1 CCND1 XPO7 CXCL14 TIMM22 NID1 SLC3A1 PROM1 DEGS1 PRDX2 PLK1 MMP12 NVL MCAM PTCH1 BPHL NES ZW10 MKNK2 HOXC6 SYNM XK PLS3 NDRG1
NELL2 SLC6A8 TUBB2B AKAP8 SLC39A8 HERPUD1 TXLNA KDM3A LCP1 GARS1 LUC7L3 NLGN4X LSM5 MACF1 TNKS ORC1 PTPRZ1 FBP1 KIF20A LIG1 TGFBR3 CENPE PTK2 NAV2 HNRNPA3
MPHOSPH9 NUCKS1 KRT1 DPP4 SRRM1 PCSK5 RRM1 PBLD GAL HNRNPA1 BCLAF1 SHCBP1 HNRNPH1 SLC20A1 MYBL1 P3H2 CEBPA HNRNPA2B1 POSTN DHFR MXI1 CALCA OLFM1 RUNX3 PAEP
HSPA13 FUS IMMT WARS1 ANP32E SIDT2 BMP6 TMEM158 SYNE2 ANP32B AMMECR1 ATP1A1 KRT2 DKC1 DDAH1 ADGRA2 MPDZ CELF1 FUBP1 CPSF1 CRABP1 EIF4G2 RMND5A PPP2R1B PRC1
SERPINE2 MMRN1 ZMYND8 GALNT11 KPNA6 KHSRP WNT5A TSPAN12 DGCR8 WFDC1 DIRAS3 CCP110 SLC29A1 RPS4Y1 ACTG2 MTHFD1 BRD2 XPOT KIF13B SEMA4C DDX3Y MTR EPB41L3 KLHDC2 GZMB
AGPAT5 LORICRIN GSE1 HNRNPM RREB1 PDGFD ACSM3 GLG1 CDC20 NKG7 LIN28A LPCAT1 PIK3C2B ANKS1A STEAP3 CEP70 CBS ANPEP NIBAN1 RRAS2 HIP1R TAX1BP1 JADE1 ELAC2 KBTBD11
SLC75A1 TENT5C RCAN1 HERC2 CTH PWWP3A FBXO11 RPA1 NDNF CD40 HMG20B CXCL5 FOXM1 PFKFB3 RTN2 GREM1 HEATR1 PRKDC SCRIB PLAAT3 NUP107 WWC3 PRRC2B SPAG5 CARM1
CDKN1B NEMP1 FSTL1 TNC MCM6 ICMT SELENBP1 VNN1 ZNF395 LONP1 DNMT1 USP9X POU5F1P3 FBXL6 NUP93 PRP4K BCAT1 CBR4 SLC25A36 MYH10 DSG1 GTSE1 IPO13 FHOD3 UBE4A
SNAPC4 MCM3AP ESYT1 HSPA9 ZNF589 ENAH ADGRF5 UBR7 H2AZ2 HDAC1 CPM CHN1 SLC7A1 JCHAIN WDR59 IGSF3 EXOSC10 RBM6 SLC2A4RG SLC37A4 MTARC2 SNX1 C2CD5 PFAS XRCC6
MCM5 WDTC1 HNRNPH3 EIF5B FBXO28 USP7 ECPAS FECH PRPF8 TTC38 REG1A GOLIM4 ARNT2 ADCY1 HOXC10 PTPN4 G6PC1 DKFZP586I1420 BMS1 PPP1R1A RBM26 SNRNP200 GLYAT GZMH SKIC2

Decreased expression (250):
FIS1 S100P CHIC2 LTF KRT7 TM4SF1 GPRC5A CD9 FXYD3 SLPI KRT19 DHRS2 GPX2 GPX1 NAMPT CXCL10 AREG CST3 IFI27 MSMO1 HSPA1A C3 ZNHIT1 AKAP12 ANXA3
EMP1 ATP5MF HOPX POLR2J HSBP1 STEAP1 BIK GPX3 HSPB1 SNAP25 RHOB CYB5A CSTA SOD2 NQO1 FABP4 CEACAM6 TSC22D1 FAM107A CFB ACAT2 SPRED2 IFIT1 PEG3 BEX4
KRT18 DKK1 XIC PEA15 TIMM8B LY96 MBOAT7 TSPAN6 CKS2 TAGLN2 UCHL1 CAPN1 NDUFS4 PERP TPM4 ALDH3A1 SYT1 AGR2 MPC2 TACSTD2 GTF2H5 COX7B KRT8 KLK5 CP
HMGCS1 BUD31 TPD52L1 PLA2G2A CAPZA2 CLU GLUL PFDN5 NPIPB3 MS4A4A ITGB4 UGT2B28 F2RL1 LYRM4 ACYP2 ARPC1A GABARAPL2 RAB5IF MS4A6A CEMIP MRPS16 MSMB GALNT3 ARPC5 F5
HMGCS2 PALLD ORMDL2 CAMK2N1 IL1RN ISG20 GSTO1 APOC1 POLR2J2 HPGD TMEM230 SPRR3 ARHGEF3 COMMD10 AZGP1 S100A14 GNB2 GUSBP3 UBE2E1 CDKN1A MEIS1 AKR1B10 TMEM126B EIF5A KRT23
LMO3 TP53I3 RPS27L LAMTOR5 OAS1 CCNG2 RBX1 MAFF GOLT1B HIGD1A PITX3 PLK2 KYNU C1S COX7A1 POLR2D CEL H1-2 AP1S1 NDUFA3 LXN HLA-DMB ARPP19 CHI3L2 MUC5B
KLK6 IFIT3 KRT13 TP53TG1 MARCHF5 ZNF652 MOB4 ATP6V1F ZBED2 NMD3 SPON1 LCN2 STX8 ABLIM1 SFRP4 FGF13 CLDN4 COMMD3 TNFSF10 CLDN7 UBE2L6 CREM FHL1 ZKSCAN1 MRPL18
SLC1A3 LRRC17 TSPAN1 PLPP1 PHLDA1 MT1M TMEM14A SLC15A2 PSMB9 PTK2B ISLR LSP1 NNMT CD59 WTAP COPS6 TPSAB1 LSM1 COG5 ATF3 DMAC2L DEPP1 POLDIP2 MRPS28 CLDN10
RGS10 LAMTOR3 TRIP6 RNASE1 TXNL1 SERPINA3 LOC105375355 MGST3 PMS2P5 CGRRF1 ID3 SCEL SRPK2 SPARCL1 RPL26L1 EVI2A FGG TCEAL1 PIN1 MGST2 VAV3 WASHC3 IER5 ISG15 KLF2
NDUFB3 MDK NCAM1 CHMP5 NT5C2 GLRX RAB32 FXYD6 CAPNS1 H2BC12 CLDND1 SH3TC1 G6PD NOP10 LOXL1 CXCL8 AKR1C2 SELENOT IL18 IRF9 SELENOP TNNT1 TSPO FOXG1 SCD5
